Organism: Homo sapiens
Source: Harmonizome dataset Carcinogenome Chemical Perturbation Carcinogenicity Signatures
Set type: small molecule perturbation
Association: gene-small molecule perturbation associations by differential expression of gene following small molecule perturbation
Measurement: gene expression by L1000 assay

Increased expression (17):
- CXCL2 (C-X-C motif chemokine ligand 2)
- DYRK3 (dual specificity tyrosine phosphorylation regulated kinase 3)
- LCN2 (lipocalin 2)
- NUDT9 (nudix hydrolase 9)
- HERC6 (HECT and RLD domain containing E3 ubiquitin protein ligase family member 6)
- JADE2 (jade family PHD finger 2)
- INPP4B (inositol polyphosphate-4-phosphatase type II B)
- MYLK (myosin light chain kinase)
- CHN1 (chimerin 1)
- ABCC5 (ATP binding cassette subfamily C member 5)
- UBQLN2 (ubiquilin 2)
- NOTCH1 (notch receptor 1)
- IKZF1 (IKAROS family zinc finger 1)
- RRS1 (regulator of ribosome synthesis 1)
- HLA-DRA (major histocompatibility complex, class II, DR alpha)
- PRKCH (protein kinase C eta)
- DYNLT3 (dynein light chain Tctex-type 3)

Decreased expression (13):
ZNF586, THAP11, TUBB6, CDC20, NT5DC2, TM9SF3, CCNB2, PCNA, RBM15B, PCCB, SLC7A5, OXA1L, RALA

Gene set: CRCGN014_HEPG2_24H:G09
UnTrt perturbation at 24 h in HEPG2 (Carcinogenome)
